CPC020 VCAP 24H-podofilox-10.0
Homo sapiens, Enrichr library LINCS L1000 Chem Pert

Set type: genes differentially expressed after treatment with a drug or compound
Resource: https://clue.io/

Up-regulated or higher (54):
- BAD (BCL2 associated agonist of cell death)
- OXCT1 (3-oxoacid CoA-transferase 1)
- LHX1 (LIM homeobox 1)
- RPN1 (ribophorin I)
- GFI1B (growth factor independent 1B transcriptional repressor)
- CDHR1 (cadherin related family member 1)
- APAF1 (apoptotic peptidase activating factor 1)
- DNAH6 (dynein axonemal heavy chain 6)
- ELMO1 (engulfment and cell motility 1)
- ATP5MJ (ATP synthase membrane subunit j)
- FUBP1 (far upstream element binding protein 1)
- ANKRD27 (ankyrin repeat domain 27)
- ACOT9 (acyl-CoA thioesterase 9)
- ASB1 (ankyrin repeat and SOCS box containing 1)
- CD86 (CD86 molecule)
- SKIC2 (SKI2 subunit of superkiller complex)
- ARHGAP25 (Rho GTPase activating protein 25)
- CLDN9 (claudin 9)
- GPR25 (G protein-coupled receptor 25)
- CDKL5 (cyclin dependent kinase like 5)
- ARHGDIB (Rho GDP dissociation inhibitor beta)
- BTN3A1 (butyrophilin subfamily 3 member A1)
- ARID3B (AT-rich interaction domain 3B)
- AOX1 (aldehyde oxidase 1)
- AGPAT4 (1-acylglycerol-3-phosphate O-acyltransferase 4)
- TFDP1 (transcription factor Dp-1)
- BTF3P11 (basic transcription factor 3 pseudogene 11)
- CHIC2 (cysteine rich hydrophobic domain 2)
- STAT5B (signal transducer and activator of transcription 5B)
- COL4A6 (collagen type IV alpha 6 chain)
- LYRM1 (LYR motif containing 1)
- GUCA2B (guanylate cyclase activator 2B)
- CD47 (CD47 molecule)
- PRUNE1 (prune exopolyphosphatase 1)
- ABR (ABR activator of RhoGEF and GTPase)
- ERLIN1 (ER lipid raft associated 1)
- H2AZ2 (H2A.Z variant histone 2)
- APPBP2 (amyloid beta precursor protein binding protein 2)
- ZNF821 (zinc finger protein 821)
- EIF4G1 (eukaryotic translation initiation factor 4 gamma 1)
- CD84 (CD84 molecule)
- TIMM17B (translocase of inner mitochondrial membrane 17B)
- CTRB2 (chymotrypsinogen B2)
- GPATCH3 (G-patch domain containing 3)
- COL5A1 (collagen type V alpha 1 chain)
- HROB (homologous recombination factor with OB-fold)
- COPS7B (COP9 signalosome subunit 7B)
- DEGS1 (delta 4-desaturase, sphingolipid 1)
- GPLD1 (glycosylphosphatidylinositol specific phospholipase D1)
- GM2A (ganglioside GM2 activator)
- PSME2 (proteasome activator subunit 2)
- C2CD2 (C2 calcium dependent domain containing 2)
- CIC (capicua transcriptional repressor)
- CNIH1 (cornichon family member 1)

Down-regulated or lower (19):
NFIB ITGA2B GUCY1B2 ATP6V1E1 ZWINT FOXN3 GUCY1B1 APBA1 ARID4B DDB2 ANGPT2 EDA PKLR P2RY2 PLCE1 COPB2 DMPK HSPG2 RASA1
